Set: Genes Down-Regulated In Expression In Cortex Of 11 Mon BACHD-deltaN17 HD Mice GSE64386
Species: Mus musculus
Database: Enrichr library HDSigDB Mouse 2021
Study: GSE64386
Set type: gene signatures collected for Huntington's disease research
Resource: https://www.hdinhd.org/

Genes (1270):
Aars2, Abcb8, Abcb9, Abhd11, Abhd17a, Abhd2, Ablim2, Abr, Acad12, Acap3, Acat2, Ackr2, Acsl6, Acss1, Acta1, Actl6b, Actn1, Actn4, Actr1b, Acvr1c, Acy1, Adam23, Adam8, Adamts13, Adap1,
Adarb1, Adcy2, Adcy9, Adcyap1, Adgra1, Adgrb2, Adgre5, Adgrg4, Adora1, Adra1d, Adra2c, Afap1l1, Agap2, Aggf1, Agpat5, Ahcyl2, Aif1, Aif1l, Aifm3, Aim2, Aimp2, Ak5, Ak8, Akap6, Alad,
Aldh1l1, Aldh3a1, Alg8, Alox12b, Alpl, Anapc13, Angptl3, Ank1, Ankrd13b, Ankrd13d, Ankrd24, Ankrd33b, Ankrd35, Ankrd40, Ankrd6, Anp32a, Anxa11, Ap1s1, Ap2a1, Apba2, Apbb2, Apc2, Apcdd1, Apoe, Aqp11,
Arc, Arhgap25, Arhgap32, Arhgap4, Arhgap45, Arhgef19, Arhgef25, Arid3b, Arl2bp, Armc8, Armc9, Arpp19, Arpp21, Asah2, Asap1, Asb15, Asic1, Asic2, Asphd1, Atf6b, Atmin, Atox1, Atp1a1, Atp1a2, Atp2a2,
Atp2b2, Atp2b4, Atp6v0e2, Atp8b1, Atrip, Atxn7l2, Auts2, Avpi1, Axin2, Axl, B3galt4, B3gnt8, B4galnt4, Baalc, Baiap2, Batf3, Baz1b, Bcan, Bcor, Bdnf, Bglap2, Bhlha9, Bicc1, Bloc1s1, Blvrb,
Bmp1, Bmp3, Bmp5, Bmp7, Bmper, Bmx, Bola2, Bola3, Borcs7, Brdt, Brinp1, Brk1, Brsk1, Btnl2, C1qtnf4, Cacna1g, Cacna1h, Cacna2d3, Cacnb1, Cacnb3, Cacnb4, Cacng3, Cadps2, Calhm6, Caln1,
Camk1g, Camk2a, Camk2b, Camk4, Camkk1, Camkk2, Camkv, Camta2, Carmil2, Cartpt, Caskin1, Casp1, Casp7, Casp8, Catsper2, Cavin3, Cbarp, Cbr3, Ccdc127, Ccdc134, Ccdc150, Ccdc184, Ccdc190, Ccdc28b, Ccdc85b,
Ccdc86, Cck, Cckbr, Ccl25, Ccnd1, Ccng1, Ccr5, Cd40, Cd63, Cd68, Cd86, Cdc25b, Cdc42ep4, Cdh12, Cdh6, Cdk11b, Cdk16, Cdk19, Cdk2ap1rt, Cdk3, Cdk5, Cdk5rap3, Cdkn1c, Cdpf1, Cds1,
Cdsn, Cebpe, Celsr2, Cenpa, Cenpi, Cep112, Cep41, Cfhr4, Chchd5, Chga, Chka, Chrd, Chrm1, Chrm3, Chrnb3, Chst1, Chtf8, Ciart, Cideb, Cinp, Cited1, Cited4, Clcn2, Clcnkb, Cldn10,
Clec11a, Clk3, Clmn, Clstn3, Cmtm5, Cnih3, Coa4, Coa8, Coasy, Cobl, Col15a1, Col5a1, Colgalt1, Copz1, Coq10b, Coq8a, Coro1a, Coro1b, Coro7, Cort, Cox6a2, Cox7a1, Cplx2, Cpne2, Cpne9,
Cpxm1, Crhbp, Crip2, Cry2, Cryba4, Cryl1, Csdc2, Csnk1a1, Csnk1g2, Csnk2a2, Cspg5, Ctc1, Ctnnd2, Ctsa, Ctsh, Ctxn1, Cutc, Cux1, Cux2, Cx3cl1, Cxcl12, Cxcl14, Cyb561d1, Cyp46a1, Dab1,
Dab2ip, Dact2, Daglb, Dbp, Dclk1, Dctd, Dcxr, Ddit3, Ddit4l, Defa31, Dennd5a, Dgat2, Dgcr6, Dgkb, Dgkz, Dhcr7, Dhrs13, Dhrsx, Dhx35, Dhx9, Dipk2a, Diras2, Dkkl1, Dlg4, Dlgap1,
Dlgap2, Dlgap3, Dlgap4, Dlgap5, Dlk2, Dmac2l, Dmkn, Dmtn, Dnai1, Dnai4, Dnajb5, Dnajc16, Dnase1l2, Dnase2b, Dock4, Dok3, Dpcd, Dpm1, Dpp10, Dpp3, Drc3, Drd2, Drd4, Dtx4, Dusp1,
Dusp10, Dusp14, Dusp18, Dusp2, Dusp22, Dusp3, Dusp4, Dusp6, Dusp7, Dync2i2, E2f1, Ebna1bp2, Ece1, Ednra, Ednrb, Efcab3, Efcab6, Efna5, Efs, Eftud2, Egfl7, Egfr, Eif2b5, Eif2d, Eif4g1,
Elf3, Elfn1, Ell3, Elmo2, Elovl4, Emc3, Emp2, Enc1, Endou, Eno2, Entpd2, Entpd4, Epb41l1, Epb41l5, Ephb1, Ephx1, Ephx2, Ephx4, Epop, Epor, Eps8l2, Erf, Ergic1, Eri3, Esrrb,
Etfrf1, Etv4, Eva1a, Evc2, Evi5l, Extl1, Extl3, F12, Fa2h, Faah, Fabp3, Fads1, Faim2, Fam107b, Fam168a, Fam171a2, Fam20a, Fam229b, Fam53b, Fam98c, Fancd2, Farp1, Fastk, Fbh1, Fbrsl1,
Fbxo31, Fbxo34, Fbxw7, Fcgr2b, Fcho1, Fermt2, Ffar3, Fgf13, Fgfr2, Fgfr3, Fgfrl1, Fibcd1, Fjx1, Fkbp2, Fkbpl, Fkrp, Flad1, Flrt1, Fnbp1l, Fndc3b, Fosl1, Foxp3, Foxred1, Foxred2, Fscn1,
Fst, Fstl4, Fut8, Fxyd1, Fxyd5, Fxyd7, Fzd10, Fzd5, Gabrd, Gabre, Gabrg2, Gadd45b, Gal3st1, Galnt18, Galntl6, Galt, Ganc, Gar1, Gas7, Gatd1, Gdpd2, Gdpd5, Gfpt2, Gfus, Ggt7,
Gipc1, Git1, Gjc2, Gjd2, Gldc, Glt8d2, Gm2a, Gmpr, Gnat1, Gnat3, Gnb1l, Gng13, Gnl1, Gp1bb, Gpcpd1, Gpr153, Gpr162, Gpr17, Gpr26, Gpr3, Gpr34, Gpr37l1, Gpr83, Gpsm2, Gpt,
Gria1, Gria3, Grik1, Grik5, Grm1, Grp, Gsta13, Gtf2f1, Gtf3c4, Gucy1a1, H2bc21, Hapln1, Hapln4, Hbegf, Hdac11, Hdac4, Heatr1, Heatr3, Hebp1, Hecw2, Heg1, Hes5, Hey1, Hgs, Hhat,
Hhatl, Hid1, Hint2, Hkdc1, Hlf, Hmgn3, Hmmr, Homer1, Hpca, Hpcal1, Hr, Hras, Hrc, Hrh3, Hrk, Hsd11b1, Hsd3b9, Hspa13, Htatip2, Htr1a, Htra1, Icam2, Icam5, Ido1, Idua,
Ier5l, Ift20, Ift81, Igfbp2, Igfbp4, Igfbp5, Igfbp6, Igsf9, Ikbkg, Il12a, Il33, Impdh1, Inf2, Ing2, Inhba, Inka2, Inpp4a, Inppl1, Insig1, Insl5, Ints3, Ipo4, Iqsec2, Jph4, Jrk,
Junb, Kash5, Kazn, Kcna6, Kcnb1, Kcnc1, Kcnc4, Kcne4, Kcng4, Kcnh1, Kcnh3, Kcnh5, Kcnh7, Kcnip2, Kcnip3, Kcnj12, Kcnj6, Kcnj9, Kcnk12, Kcnk13, Kcnk3, Kcnk4, Kcnk6, Kcnq3, Kcnq5,
Kcns1, Kcnt1, Kcnv1, Kctd15, Kctd21, Kctd4, Kctd6, Keap1, Khdrbs3, Kif5c, Klc2, Klf16, Klf4, Klhdc1, Klhdc4, Klhl6, Klk14, Klk15, Kmt5c, Kras, Krt12, Krt222, Lag3, Lamc2, Lasp1,
Lcat, Ldhd, Leap2, Lgi2, Lgi3, Lgi4, Lime1, Lims2, Lin7b, Lingo1, Lingo2, Litaf, Lix1, Lmcd1, Lmna, Lmo2, Lpcat4, Lpin3, Lpl, Lratd1, Lrp12, Lrp4, Lrrc3, Lrrc74b, Lrrc75a,
Lrrc75b, Lrrk2, Lrrtm1, Lsamp, Lsm12, Lsm4, Lsp1, Luzp2, Lxn, Ly6e, Lynx1, Lypd1, Lypd6, Lyzl4, Lzts3, Maf, Magi1, Magi2, Magi3, Map1lc3a, Map3k12, Map3k14, Map3k20, Map6, Mapk10,
Mapk11, Mapk4, Mapk6, Mapk8ip1, Marchf4, Mark2, Mas1, Matn4, Mbip, Mcam, Mchr1, Mdh1b, Mef2c, Megf11, Mfap3l, Mfge8, Mgll, Mid1ip1, Midn, Miip, Misp, Mllt1, Mmab, Mmp15, Mmrn2,
Mospd3, Moxd1, Mpp3, Mpped1, Mpv17, Mras, Mrm1, Mrpl36, Mrpl55, Mrps27, Msl1, Mslnl, Msmo1, Mtarc2, Mtcl1, Mtmr4, Mtpn, Mtres1, Mtss2, Mvd, Mxra7, Myh8, Myl1, Myl4, Mylk,
Mylk3, Myo18a, Myo1d, Mypop, Mysm1, Myt1l, Nacc2, Napa, Napb, Naprt, Nat14, Nav1, Nbl1, Ncam1, Ncan, Nckipsd, Ndrg3, Ndufa10, Necab3, Nectin3, Nelfe, Nell2, Nes, Neu2, Neurl1b,
Neurog3, Nfatc1, Nfic, Nfix, Ngef, Ngf, Ninj2, Nkx3-1, Nlk, Nln, Nlrx1, Nog, Nol4, Nos1ap, Nos3, Npas4, Nphp4, Nptx2, Npy, Npy5r, Nr1d1, Nr2f6, Nrarp, Nrbp1, Nrcam,
Nrep, Nrg4, Nrgn, Nrn1, Nrp1, Nrxn1, Nrxn2, Nrxn3, Nsmf, Nsun5, Ntm, Ntmt1, Ntn5, Ntng2, Ntpcr, Ntrk2, Ntrk3, Nuak1, Nudt18, Numbl, Nupr1, Nutf2, Nwd1, Obsl1, Odc1,
Odf4, Oga, Olfm1, Olfm2, Olfml3, Osbp2, Osbpl3, Osgep, Otof, Otop2, Ovgp1, P2rx4, P2rx7, P2ry13, Pacsin1, Pacsin3, Palm, Pamr1, Paox, Paqr7, Pard6a, Parm1, Parp11, Parp6, Pars2,
Parvg, Pask, Paxx, Pbx2, Pbx3, Pcdhac1, Pcdhac2, Pcsk2, Pcsk4, Pcyt2, Pde2a, Pdlim3, Pdp1, Pdyn, Pdzrn3, Per1, Pfdn1, Pfkp, Pgap4, Phactr1, Phb2, Phf24, Phka2, Phkg1, Phlda1,
Phtf1, Pi4ka, Pigz, Pik3r6, Pip4k2c, Pip5kl1, Pitpnm2, Pitpnm3, Pkd2l1, Pkig, Pkn1, Pknox2, Plcd3, Plch2, Pld3, Plec, Plekha2, Plekha4, Plekho2, Plpbp, Plpp3, Plpp7, Plppr5, Pltp, Plvap,
Plxdc1, Plxna2, Plxnd1, Pmp22, Pnkp, Pnliprp1, Podxl, Polb, Poli, Pomgnt1, Pop1, Porcn, Ppfia3, Ppil2, Ppm1f, Ppme1, Ppp1r16a, Ppp1r16b, Ppp1r1a, Ppp1r1b, Ppp1r37, Ppp1r3c, Ppp1r9b, Ppp3ca, Ppp5c,
Ppp6r1, Pradc1, Prag1, Prcp, Prex1, Prickle3, Primpol, Prkab1, Prkca, Prkcb, Prkce, Prkcz, Prkg2, Prom2, Prpf19, Prpf40b, Prr14l, Prr18, Prr7, Prrt3, Prxl2b, Ptdss1, Ptges2, Pth2r, Pthlh,
Ptk2, Ptms, Ptn, Ptp4a3, Ptprd, Ptprt, Pvalb, Qdpr, Qrich1, Qtman, R3hdm1, Rab15, Rab31, Rab40c, Rab42, Rab6a, Rac3, Rad9a, Raly, Ramp1, Ramp3, Rapgef1, Rapgef4, Rapgefl1, Rars2,
Rasal1, Rasgef1b, Rasgef1c, Rasgrp1, Rasl10a, Rasl10b, Rasl11b, Rassf2, Rbbp7, Rdh5, Recql5, Reep2, Reep6, Relb, Rell2, Reln, Rep15, Rfc5, Rftn2, Rfx4, Rgcc, Rgs4, Rgs6, Rgs7, Rgs7bp,
Rgs8, Rgs9, Rhbdd3, Rhobtb2, Rhobtb3, Rhpn1, Ric8b, Rida, Rilpl1, Rims1, Rin1, Riox2, Ripor1, Rlbp1, Rmnd1, Rnaseh1, Rnf126, Rnf144a, Rnf24, Rnf4, Rpap2, Rpap3, Rph3a, Rpp14, Rpp25,
Rreb1, Rskr, Rsph1, Rspo2, Rtl8a, Rtn4r, Rtn4rl1, Rundc3a, Rxfp3, Rxrb, S100a1, S100a6, Sack1f, Scaf1, Scly, Scn1b, Scn2b, Scn4b, Scn8a, Scoc, Scube1, Sdc2, Sdf4, Sec14l1, Sel1l2,
Sema3f, Sema4a, Sema7a, Septin5, Sergef, Serpinb8, Serpine2, Sertm1, Sfxn5, Sgip1, Sgsm1, Sgsm2, Sgta, Sh3bgrl3, Sh3gl1, Sh3rf3, Shc3, She, Shf, Shh, Shisa4, Sidt1, Sigmar1, Sipa1l1, Sirpa,
Sirt7, Slc12a9, Slc16a6, Slc17a7, Slc1a2, Slc23a3, Slc25a23, Slc25a37, Slc25a42, Slc25a44, Slc25a53, Slc26a8, Slc27a5, Slc2a8, Slc35b3, Slc35c1, Slc38a3, Slc38a5, Slc39a12, Slc40a1, Slc45a1, Slc4a1, Slc4a8, Slc52a3, Slc6a1,
Slc6a11, Slc6a17, Slc6a8, Slc6a9, Slc7a10, Slc7a4, Slc8a2, Slco1c1, Slfn5, Slit2, Slitrk2, Smad3, Smarcc1, Smarcd3, Smg7, Smyd1, Snca, Snrnp35, Snx33, Sorcs2, Sorcs3, Sort1, Sowahb, Sox12, Sox21,
Spata16, Spata3, Spcs3, Sprr2d, Sptb, Sptbn2, Sqle, Src, Srd5a3, Srebf2, Srf, Srm, Srpk1, Srpx, Srr, Ss18l2, Ssbp3, Ssbp4, Sst, Ssu72, St3gal5, St6galnac4, St8sia5, Stab2, Stac2,
Stard10, Stard4, Stard8, Stk32c, Stk40, Stmn4, Strbp, Strip2, Stx1a, Stx8, Susd2, Syncrip, Syngr1, Synm, Sypl2, Sytl1, Tacc1, Taf6, Tafa2, Tango2, Tbc1d2, Tbr1, Tcap, Tcea2, Tcf19,
Tdg, Tecpr2, Tef, Tenm3, Tenm4, Tfrc, Tgfb1i1, Thap1, Them6, Thoc6, Thop1, Thrsp, Tigd5, Tkt, Tlcd1, Tlcd4, Tle1, Tle2, Tle3, Tle6, Tlnrd1, Tm9sf4, Tmbim1, Tmc6, Tmco4,
Tmco6, Tmem108, Tmem114, Tmem120a, Tmem121b, Tmem125, Tmem132a, Tmem132d, Tmem132e, Tmem141, Tmem143, Tmem158, Tmem174, Tmem198, Tmem198b, Tmem205, Tmem25, Tmem38a, Tmem62, Tmem91, Tmem94, Tmem97, Tmod1, Tmod2, Tmsb10,
Tnfrsf25, Tnnc1, Tnnt1, Tnrc18, Tomm6, Top1mt, Tppp, Trappc8, Treh, Trhde, Tril, Trim8, Trim9, Trmt61a, Trpc6, Trpm6, Tsacc, Tsga10, Tspan13, Tspan14, Tspan17, Tspoap1, Tsr3, Tst, Ttc3,
Ttl, Ttll11, Ttpal, Ttyh1, Ttyh3, Tuba4a, Tuba8, Tubb2b, Tubb4a, Tufm, Twf2, Txnl4a, Txnl4b, Tyro3, Ubap2, Ube2m, Ubtd2, Ubtf, Ubxn6, Uck2, Ucp3, Ugp2, Unc13c, Upp2, Uqcr10,
Uqcr11, Uqcrc1, Usp12, Usp2, Usp28, Vamp1, Vash1, Vdr, Vgll4, Vopp1, Vps37b, Vps50, Vsnl1, Vstm2l, Vti1b, Wdr5b, Wfs1, Whr1, Whrn, Wipi1, Wnt10a, Wnt4, Wnt5a, Wnt7a, Wnt7b,
Wscd1, Wwc1, Xkr6, Xylt2, Ybx3, Ypel1, Zbtb17, Zbtb18, Zc3h8, Zdhhc14, Zdhhc21, Zdhhc3, Zfand2b, Zfp41, Zfpm1, Zfyve19, Zmat4, Zmym3, Zmynd8, Zscan10
